CPC014 HEPG2 6H-BRD-U86922168-10.0
Homo sapiens, Enrichr library LINCS L1000 Chem Pert

Set type: genes differentially expressed after treatment with a drug or compound
Resource: https://clue.io/

Up-regulated or higher (115):
ABCA5, ANKRD10, ANXA11, ANXA4, AP3S2, AQP1, ARID5B, ART1, ATP1A1, B4GALT4, B9D2, BCL7C, BHMT2, BSPRY, C11orf71, C1orf116, CACNA1D, CACYBP, CALU, CAT, CCDC59, CCL25, CCND2, CD44, CD8B,
CDC20, CEACAM1, CEP104, CERS4, CHD8, CHST2, CLDN7, CLEC7A, CLPX, COL1A1, DHRS7, DICER1, DKK3, DMP1, DSG2, DSTN, DSTNP2, DYRK1B, DYRK2, EDEM3, EEF1D, EI24, ELAC2, ELF5, ELOVL2,
EMC7, ERAP1, ERBB3, FGF6, FMO2, FNBP1, FOXC2, FTSJ3, GADD45A, GATA3, GK2, GLRA3, GLUL, GPR107, GREM2, GTF2E2, GUF1, GULP1, H2BC21, H2BC4, HNRNPA3, HSP90B1, HTATSF1, ITGB4, ITM2B,
KCNK1, KIF18B, KIF5C, KIRREL1, KLHL21, KRT10, LAP3, MAP2K2, MEIS3P1, MELK, NBR1, NCR3, NOS3, NREP, ODR4, P4HA2, PCM1, PHGDH, PHKB, PKP3, POLR1C, PRCP, PSMB5, PTK2B, PTPRF,
PWP1, RAD50, RAD51C, RECK, REG1CP, ST8SIA3, SYK, TAF1A, TBC1D31, TP53BP1, TRAPPC11, TRAPPC3, UTP14A, VWA7, ZNF287

Down-regulated or lower (111):
IGHM, CASP1, SLITRK2, OR2W1, IGFALS, SOS2, TGM2, CD7, EML3, GABRR2, SLC2A6, ZNF492, CUL9, PHC1, ENPP1, IQCH, CARD10, ATG3, EPB41L1, CPA2, VCAN, ITGA6, NPBWR2, ERVMER34-1, APOBEC3G,
GUCY1A1, BBIP1, GSTM1, FOXD2, CDC14B, ATP6V0A2, CHRNA6, FAM50A, APOA1, H2BC8, DAPK1, SATB1, TGM1, KDM6A, CYP2C9, DGCR6L, EIF2B3, PPID, ABHD2, PMP22, AKAP13, ACTL7A, IMPG1, CLOCK, RREB1,
MSX1, ZNHIT6, HNRNPH2, COX7C, ZNF79, ASMT, APEH, APOE, GRM4, NPEPL1, ADM, ZNF787, DSP, KLK13, TMEM230, INF2, EID1, LINC01565, CSF2RA, COPZ2, DBP, CRYBB1, ADAM17, KRT31, ZNHIT3,
PKLR, ZNHIT2, AFF1, PPP1R14B, HTR3A, APMAP, ALPG, HLA-DRA, AARS1, HTR2C, REEP4, CRTC3, ZNF783, SPDL1, RPA1, FASTKD1, CACNB1, PTPN13, ZFAND5, ADGRV1, ATP6V1C1, ASB4, NPRL3, FKBP4, ZWILCH,
HUS1, FAM234B, IMPDH1, SPAG7, ADAM28, IL16, PPIB, PPIC, CETN3, C19orf53, CNGB1
